Set: Cd8 Memory Subsets Peripheral GSE148234 2
Species: Homo sapiens
Database: Enrichr library RNAseq Automatic GEO Signatures Human
Study: GSE148234
Set type: genes differentially expressed between conditions of a GEO RNA-seq study

Up-regulated or higher (250):
GNG2, PRR5L, CCL4L2, RUNX3, TAGAP, CDC42EP3, CCR5, ADAM8, GALM, KLRC2, GPR68, MSC, NFATC2, PIK3R1, CD63, LMNA, TNIP3, IL18RAP, RP4-742C19.12, ALOX5AP, CREM, TRGV8, TGFBR3, EOMES, CD74,
RNF19A, DNAJC1, TLE1, AKAP13, CMC1, MS4A1, ANXA5, MAF, TRGC1, LCP1, PLAAT4, PYHIN1, RHOC, HLA-DRB1, ARAP2, SAMD3, GRAMD1C, CCR6, TBCD, LGALS3, CLCF1, JAML, ERN1, RBPJ, BHLHE40,
MSN, TSPOAP1, CLIC1, AIM2, GZMH, GZMB, DTHD1, WEE1, ANKMY2, HLA-DMB, GCHFR, CX3CR1, ESM1, MPZL3, SH3GLB1, CDKN2A, CCL3, APOBEC3G, CHST12, TMCC3, GPR171, TNFAIP3, HMGB3, JAKMIP1, HNRNPLL,
HMGB2, CCL5, FCGR3A, GFPT2, CPNE7, DUSP4, PALM2AKAP2, SP140, F2R, PZP2P, GAPDH, TBX21, AUTS2, C1orf21, NKG7, SLF1, SLAMF7, NPC1, CYBA, PRKAB2, PLPP5, CADM1, PRDM1, ZNF683, ITGA1,
CD58, ME1, METRNL, GLIPR2, APMAP, RP11-603B24.1, FTH1, PRSS35, LYAR, IGHV1OR15-1, MICAL2, TCF19, NR3C1, SDHDP6, OPTN, SYNM, GYG1, CCL4, GGT1, LYST, GPR183, GZMK, WHRN, PLXND1, CST7,
TPRG1, NCDN, PLAAT3, EPHA4, ST6GALNAC2, RGS2, CTSC, CTSW, DUSP10, DOK2, IGLV3-9, HLA-DMA, IFNG, S1PR5, GALNT3, GZMA, CARD17P, ANXA4, DUSP2, RGS1, SYTL2, C12orf75, MXD4, STOM, PDCD1,
TOX, TRGV2, APOBEC3C, TNFRSF1B, HLA-DPB1, AHNAK, KLRA1P, TTC39C, PTPN4, HOPX, CD99, TRAV1-2, ANXA1, ARID5B, PPP2R2B, NINJ2, AOAH, TIGIT, ZEB2, SLA2, CXCR4, EIF4EBP1, APOBEC3H, IL10RA, APLP2,
SRGN, REEP5, ADRB2, PZP, RP11-294C11.4, NOP9, FASLG, S100A4, CEBPD, SETD2, FCRL6, ABI3, LGALS1, CXCR3, SAMSN1, GGA2, AKNA, PRF1, SYT11, PHLDA1, GCNT1, NIBAN1, ANXA2, FYN, LAG3,
TRGV7, PTPN22, MRPL10, RAB27A, RGS18, TRGC2, KLF6, TP53I11, PERP, KLRG1, IL9R, TENT5C, PLEK, MYO1F, FOSL2, RP11-693N9.2, OASL, CCR2, NAA50, EML4, CDCA7, LAIR2, DKK3, FGFBP2, CD8A,
CD82, CASP1, CLDND1, EDARADD, CD244, SLA, PLEKHF1, TOGARAM2, SH2D2A, HLA-DPA1, KLRB1, PDLIM1, HLA-DRA, USP28, GABARAPL1, TRGV9, ATXN1, CXCR6, PLP2, CD2, SH2D1A, TBKBP1, SKAP2, RCAN2, UTS2

Down-regulated or lower (250):
ABLIM1, ACTN1, ADPRM, ADTRP, AHCY, AIF1, AMIGO1, AMN, ANKRD13C-DT, APBA2, APEX1, ARHGEF18, ATIC, ATP8A2, BEX2, BEX3, BEX4, BZW2, C1orf162, C1QBP, C8orf58, CA6, CARS1, CBR3, CCNE1,
CCR7, CD55, CD79A, CDCA7L, CELA1, CENPW, CEP68, CEPT1, CERS6, CLEC11A, CLMB, CMSS1, CNKSR2, CNN3, CPA5, CRB3, CRTC3, CTPS1, CTSL, CYTIP, DCHS1, DCTPP1, DKC1, DMAC1, DTNBP1,
EBPL, ECRG4, EEF1B2, EEF1G, EFNA1, EIF4EBP3, EPHX2, ETFRF1, EXOSC5, FAM153A, FCER1G, FCMR, FHIT, FOXP1, FSD1, GAL3ST4, GART, GCAT, GCSH, GCSHP5, GIMAP7, GIMAP8, GNAI1, GNG8, GNL3,
GPATCH4, GPX1, GTF2F2, GTF3A, HAPLN3, HEMK2, HRH2, IFNGR2, IL24, IL6R, IMP4, IMPDH2, IPO4, ITGA6, ITK, KLHL8, LDHB, LDLRAP1, LEF1, LGALS3BP, LINGO3, LLNLR-285B5.1, LRRC75A, LRRN3, LTB,
LY96, LYPD3, LYRM4, MAL, METAP1D, METTL1, MMAB, MMEL1, MMP28, MRPL24, MRTO4, MSL3, MYB, MYC, MYO15B, MYOM2, NCBP2, NDUFV2, NELL2, NFKBIZ, NHP2, NME1, NME1-NME2, NME2, NOG,
NOP16, NOP53, NPAT, NPM1, NUAK2, NUCB2, NUDCD1, OXNAD1, PABPC1, PADI4, PAICS, PAK1IP1, PAM16, PASK, PDE9A, PDK1, PHGDH, PIK3IP1, PIM2, PLAC8, PLAG1, PLEKHB1, POLR1C, POP5, PPA1,
PPP2CB, PRAG1, PRMT2, PRPF40B, PRPF6, PSMA8, RAPGEF6, RASGRP2, RBFA, RBM11, RCAN3, REG4, RETREG1, RGS10, RIOX2, RIPOR2, RNF138, RNF144A, RNF157, RP11-289I10.2, RP11-799D4.1, RP13-512J5.1, RP3-477M7.5, RPF2, RPL10,
RPL12, RPL13, RPL19, RPL23, RPL29, RPL4, RPL5, RPL7, RPL7A, RPL8, RPS13, RPS2, RPS2P5, RPS3A, RPS5, RPS6, RPSA, RSL1D1, SATB1, SCFD2, SCML1, SELL, SERINC5, SERPINB6, SFRP5,
SH3RF3, SIAH1, SLC22A17, SLC25A1P5, SLC25A33, SNHG32, SOCS5, SPART, SPINT2, STMN1, SWSAP1, TBC1D15, TBC1D4, TCEAL9, TCF7, TCP11L2, TCTN3, TESPA1, THEM4, THNSL1, TMEM123, TMEM204, TMEM220, TMEM243, TPST1,
TRABD2A, TRAPPC6A, TRAV30, TRBV7-2, TSPAN3, TSPAN6, TUBGCP4, TXK, UBE2E2, UBE2G2, UBTF, UGP2, UNK, USP3, UXS1, VSIG1, WDR5B, WHAMMP2, YBX3, ZBED3, ZDHHC16, ZNF141, ZNF204P, ZNF219, ZNF69
